# AA-97-XP63_0.01uM

Organism: Homo sapiens
Source: Harmonizome dataset NIBR DRUG-seq U2OS MoA Box Gene Expression Profiles
Set type: drug perturbation
Association: gene-drug perturbation associations by differential expression of gene following drug perturbation
Measurement: gene expression by RNA-seq

Dose=0.01uM, Sertraline, 5-HT Reuptake Inhibitors targeting SLC6A3, SLC6A4 (Novartis, 68617)

Increased expression (1):
RPL23

Decreased expression (1):
- TTLL12 (tubulin tyrosine ligase like 12)

Link: https://pubchem.ncbi.nlm.nih.gov/compound/68617
